Gene set: BRD-K67868012_PI-103_SKBR3_3_h_1.11_um
Species: Homo sapiens
Database: Harmonizome dataset LINCS L1000 CMAP Signatures of Differentially Expressed Genes for Small Molecules
Set type: small molecule perturbation
Association: gene-small molecule associations by differential expression of gene following small molecule perturbation
Measurement: gene expression by L1000 assay

Increased expression (51):
AKAP9, IL7R, MID1, GABARAPL1, PTN, CCL18, TSPAN4, SNHG32, IGF1, TSC22D1, TMEM135, CD44, WASHC4, RBP4, LPL, MBNL2, CD52, CD163, PERP, TSC22D3, COBL, SLC39A8, MME, PLTP, 1060P11.3,
CFD, SAT1, HSD17B11, GNG11, ACOT13, NT5E, UCHL1, C6orf62, C1QB, RAB13, MAGEA6, FAM13A, MAGEA3, GARRE1, BCL6, LEF1, IGF2BP3, PEG10, TFPI, GRB7, RPS26, PPARG, COL5A2, HBP1, KRT18,
TMT1A

Decreased expression (38):
CCL2, SNAP25, GLS, FAS, RAB11FIP1, THBS1, RRP15, PROM1, ST6GALNAC5, REEP1, TLR4, CCR2, STMN2, HSPA1A, RRS1, MAT2A, PCP4, GATA6, TSC22D2, CYP1B1, PLAC8, ADO, DNAJB1, NKX3-1, SUPV3L1,
RAD51C, SLC39A14, DDX28, CDC25A, CASP10, ARHGEF3, SERPINA1, BRD2, PPIF, CTSH, KLF4, PIEZO2, CFAP20
